Organism: Mus musculus (genes given as human orthologs)
Source: ChEA3 benchmark signatures
Content: genes that go down after a single transcription factor is knocked out, knocked down or overexpressed (GEO study)

Genes (130):
HSPA1A, CRTAP, CDK1, OLIG1, CBR3, ITGB5, AURKB, GATM, CKAP2, ATP1A2, LYN, SMAD1, BPIFC, COX6B2, ALDOC, SERPINB2, NT5DC2, SOX2, HSPA1B, RNF149, PDPN, CRIP1, SCRG1, PCDHA11, CENPE,
SEPTIN9, TMEM98, RLBP1, PLA2G7, MAMDC2, BCAN, APOE, CCNB1, HEPACAM, GFAP, FABP7, CDCA5, GSTK1, EVA1A, HES5, GSTM1, HES1, ACKR3, KCNE5, PLPP3, ATF1, NT5C, LCAT, SPDL1, CYBRD1,
TTPA, GAS2L3, PBK, ALDH1A1, AARD, PTN, GPRC5B, CD9, CKAP2L, KIF20A, CRYAB, NDRG2, HTRA1, CHSY1, PLEKHB1, NDP, TUSC1, ASCL1, SGO2, PIMREG, MMP3, LGALS1, MDK, IGSF11, S100A16,
TEAD2, KIF22, BIRC5, S1PR1, SHCBP1, CENPI, GPX7, MLC1, BCAT2, LSP1, MGST1, KCNJ10, PM20D2, SHC4, GAS1, GALNT1, TIMP4, BUB1, RGS5, MKI67, CCNB2, A2M, ZWILCH, CEP55, LRRC75B,
GPX8, PTPRZ1, SPC24, CDCA8, ACSBG1, SMPDL3B, GJA1, SLC25A18, SOX8, GRIN2C, DBI, HOMER3, UBE2C, TRIL, PMP22, ACOT1, MFGE8, AQP4, DEPDC1, ZCCHC24, RFX4, ARHGAP11A, CDKN3, ADAM12, TK1,
ARC, CENPF, CMTM5, CLDN10, RRM2

Experiment: HES1 OE MOUSE GSE54622 CREEDSID GENE 2771 DOWN
